Organism: Homo sapiens
Source: Enrichr library LINCS L1000 Chem Pert
Set type: genes differentially expressed after treatment with a drug or compound
Resource: https://clue.io/

Up-regulated or higher (32):
- RETREG2 (reticulophagy regulator family member 2)
- CCDC144A (coiled-coil domain containing 144A)
- CDK10 (cyclin dependent kinase 10)
- DAG1 (dystroglycan 1)
- CAPN1 (calpain 1)
- CCNA2 (cyclin A2)
- BAX (BCL2 associated X, apoptosis regulator)
- DNAH3 (dynein axonemal heavy chain 3)
- GBE1 (1,4-alpha-glucan branching enzyme 1)
- DMAC2 (distal membrane arm assembly component 2)
- DENR (density regulated re-initiation and release factor)
- PIN1 (peptidylprolyl cis/trans isomerase, NIMA-interacting 1)
- CYP39A1 (cytochrome P450 family 39 subfamily A member 1)
- STK10 (serine/threonine kinase 10)
- TATDN2 (TatD DNase domain containing 2)
- PLS1 (plastin 1)
- CRB1 (crumbs cell polarity complex component 1)
- APEH (acylaminoacyl-peptide hydrolase)
- ANXA2P2 (annexin A2 pseudogene 2)
- ARTN (artemin)
- HSPH1 (heat shock protein family H (Hsp110) member 1)
- DHRS12 (dehydrogenase/reductase 12)
- ATXN7L1 (ataxin 7 like 1)
- ACTC1 (actin alpha cardiac muscle 1)
- NTRK2 (neurotrophic receptor tyrosine kinase 2)
- GYG2 (glycogenin 2)
- ECEL1 (endothelin converting enzyme like 1)
- UTP25 (UTP25 small subunit processome component)
- ABHD2 (abhydrolase domain containing 2, acylglycerol lipase)
- ATN1 (atrophin 1)
- BACE2 (beta-secretase 2)
- TRIM2 (tripartite motif containing 2)

Down-regulated or lower (18):
AMDHD2, ASGR1, B9D2, BECN1, CD24, CPD, EIF3M, INHBE, ITGB5, NOS3, NRCAM, PPFIBP2, PPIA, PTMA, SH3BP5, TM4SF1, TUBB6, ZNF232

Gene set: CPC008 HT29 6H-ncgc00242553-01-10.0
